Organism: Homo sapiens
Source: Harmonizome dataset Carcinogenome Chemical Perturbation Carcinogenicity Signatures
Set type: small molecule perturbation
Association: gene-small molecule perturbation associations by differential expression of gene following small molecule perturbation
Measurement: gene expression by L1000 assay

Increased expression (8):
- CNRIP1 (cannabinoid receptor interacting protein 1)
- GNAI1 (G protein subunit alpha i1)
- EDEM1 (ER degradation enhancing alpha-mannosidase like protein 1)
- EAPP (E2F associated phosphoprotein)
- ABCC5 (ATP binding cassette subfamily C member 5)
- ZNF586 (zinc finger protein 586)
- MAP7 (microtubule associated protein 7)
- SNAP25 (synaptosome associated protein 25)

Decreased expression (7):
- CD58 (CD58 molecule)
- MALT1 (MALT1 paracaspase)
- KRT14 (keratin 14)
- GDF15 (growth differentiation factor 15)
- SLC5A6 (solute carrier family 5 member 6)
- CAPN2 (calpain 2)
- MAP4K4 (mitogen-activated protein kinase kinase kinase kinase 4)

Gene set: CRCGN016_MCF10A.TP53.M_24H:K21
cresol 11.08 um perturbation at 24 h in MCF10A.TP53.M (Carcinogenome)
